Set: CPC012 A549 6H-12k-613s-10.0
Species: Homo sapiens
Database: Enrichr library LINCS L1000 Chem Pert
Set type: genes differentially expressed after treatment with a drug or compound
Resource: https://clue.io/

Up-regulated or higher (84):
- MAIP1 (matrix AAA peptidase interacting protein 1)
- ITGA7 (integrin subunit alpha 7)
- CACNG5 (calcium voltage-gated channel auxiliary subunit gamma 5)
- NUP133 (nucleoporin 133)
- NPAS1 (neuronal PAS domain protein 1)
- GULP1 (GULP PTB domain containing engulfment adaptor 1)
- CDC40 (cell division cycle 40)
- HACD3 (3-hydroxyacyl-CoA dehydratase 3)
- ATP2B1 (ATPase plasma membrane Ca2+ transporting 1)
- LMO4 (LIM domain only 4)
- FBXL12 (F-box and leucine rich repeat protein 12)
- SLC5A6 (solute carrier family 5 member 6)
- KCNK5 (potassium two pore domain channel subfamily K member 5)
- MFNG (MFNG O-fucosylpeptide 3-beta-N-acetylglucosaminyltransferase)
- COPZ2 (coat protein complex I subunit zeta 2)
- CAPN10 (calpain 10)
- KIR3DL1 (killer cell immunoglobulin like receptor, three Ig domains and long cytoplasmic tail 1)
- C5 (complement C5)
- BCKDK (branched chain keto acid dehydrogenase kinase)
- DLEC1 (DLEC1 cilia and flagella associated protein)
- CTBP2 (C-terminal binding protein 2)
- NPM1 (nucleophosmin 1)
- FTSJ1 (FtsJ RNA 2'-O-methyltransferase 1)
- PHKB (phosphorylase kinase regulatory subunit beta)
- HUNK (hormonally up-regulated Neu-associated kinase)
- HBS1L (HBS1 like translational GTPase)
- ALDH7A1 (aldehyde dehydrogenase 7 family member A1)
- DYNC2LI1 (dynein cytoplasmic 2 light intermediate chain 1)
- CYP2W1 (cytochrome P450 family 2 subfamily W member 1)
- GLP2R (glucagon like peptide 2 receptor)
- GM2A (ganglioside GM2 activator)
- AFF1 (ALF transcription elongation factor 1)
- NPRL3 (NPR3 like, GATOR1 complex subunit)
- CASP1 (caspase 1)
- FN3K (fructosamine 3 kinase)
- CPA4 (carboxypeptidase A4)
- IL22RA1 (interleukin 22 receptor subunit alpha 1)
- DECR2 (2,4-dienoyl-CoA reductase 2)
- SPAG7 (sperm associated antigen 7)
- NPY (neuropeptide Y)
- HSPG2 (heparan sulfate proteoglycan 2)
- FERMT2 (FERM domain containing kindlin 2)
- FGF14 (fibroblast growth factor 14)
- KCNJ16 (potassium inwardly rectifying channel subfamily J member 16)
- COL4A3 (collagen type IV alpha 3 chain)
- SNCA (synuclein alpha)
- ACKR4 (atypical chemokine receptor 4)
- IL6ST (interleukin 6 cytokine family signal transducer)
- ALDH4A1 (aldehyde dehydrogenase 4 family member A1)
- COCH (cochlin)
- LILRB3 (leukocyte immunoglobulin like receptor B3)
- ST3GAL6 (ST3 beta-galactoside alpha-2,3-sialyltransferase 6)
- PRCP (prolylcarboxypeptidase)
- MCTP1 (multiple C2 and transmembrane domain containing 1)
- CCL25 (C-C motif chemokine ligand 25)
- CEP72 (centrosomal protein 72)
- C11orf71 (chromosome 11 open reading frame 71)
- FAM149B1 (family with sequence similarity 149 member B1)
- BCL10 (BCL10 immune signaling adaptor)
- MICALL1 (MICAL like 1)
- GJB3 (gap junction protein beta 3)
- NAV2 (neuron navigator 2)
- ADH5 (alcohol dehydrogenase 5 (class III), chi polypeptide)
- NPAS2 (neuronal PAS domain protein 2)
- JUN (Jun proto-oncogene, AP-1 transcription factor subunit)
- TAF6 (TATA-box binding protein associated factor 6)
- CLN8 (CLN8 transmembrane ER and ERGIC protein)
- GRID2 (glutamate ionotropic receptor delta type subunit 2)
- GRM1 (glutamate metabotropic receptor 1)
- APOC4 (apolipoprotein C4)
- TRIM13 (tripartite motif containing 13)
- CBLL1 (Cbl proto-oncogene like 1)
- HSD17B11 (hydroxysteroid 17-beta dehydrogenase 11)
- CHCHD7 (coiled-coil-helix-coiled-coil-helix domain containing 7)
- CCL18 (C-C motif chemokine ligand 18)
- NOS3 (nitric oxide synthase 3)
- ADCY2 (adenylate cyclase 2)
- CUL9 (cullin 9)
- ERG28 (ergosterol biosynthesis 28 homolog)
- ITGA8 (integrin subunit alpha 8)
- ALG8 (ALG8 alpha-1,3-glucosyltransferase)
- CGRRF1 (cell growth regulator with ring finger domain 1)
- MNAT1 (MNAT1 component of CDK activating kinase)
- TJP1 (tight junction protein 1)

Down-regulated or lower (39):
AASS, ADRA1A, ANKRD12, BEX4, CAPN1, CASKIN2, CD58, CD81, CDKN1C, CENPM, CLN3, CPNE6, DAXX, EED, ELAC2, EP300, ERAP1, FBLN2, FOXG1, GMDS, IL16, KDM3A, LDB3, LDHC, LOC440434,
NMT1, NR0B1, NR0B2, OXCT1, PCMT1, PHGDH, PPWD1, PYY, SLC2A6, TMCO1, TMEM258, TP53BP1, VCL, ZNF862
